Repressing Oxidative Phosphorylation Dh GSE147800 1
Mus musculus, Enrichr library RNAseq Automatic GEO Signatures Mouse

Study: GSE147800
Set type: genes differentially expressed between conditions of a GEO RNA-seq study

Up-regulated or higher (250):
Abca5, Abcb1b, Abhd17a, Abhd2, Acad10, Acad12, Acat3, Ace, Aco2, Acot13, Acot9, Actg1, Adamts5, Adora1, Adss1, Afmid, Aifm2, Akr1a1, Akr1c13, Akr1c19, Aldh1a7, Als2cl, Amdhd1, Anxa2, Anxa5,
Anxa6, Aplp2, Apol7a, Arhgap18, Arhgef7, Arsa, Atf3, Atp9a, Atxn10, B4galt5, BC026585, Bhmt, Ca14, Capg, Cbr1, Ccdc120, Ccdc146, Ccdc80, CCL21C, Cd93, Cdc42se1, Cert1, Chka, Cidec, Clcf1,
Clec7a, Clpb, Col1a1, Col3a1, Col4a1, Col4a2, Col5a2, Coq7, Coq8a, Crls1, Cryl1, Cryz, Csrp2, Cstb, Cth, Cyp3a11, Cyp3a25, Cyp3a59, Dag1, Ddc, Ddx41, Degs1l, Dera, Dmxl2, Gpt,
Dqx1, Duox1, Duox2, Dynlt3, Echdc3, Egr2, Eno1, Entpd2, Ephx1, Ermp1, Esrra, Esyt2, Etnppl, Fahd2a, Fbln2, Fermt1, Fgl2, Fkbp1a, Fmo1, Fmo2, Fmo5, Fndc10, Fyb2, Gabrb3, Gadd45b,
Gal3st1, Galk1, Gas2, Gas7, Gldc, Gm11843, Gm16378, Gm16867, Gm9843, Gpnmb, Gprc5b, Gpt2, Gpx4, Gsta4, Gstm1, Gstm2, Gstm3, Gstm4, Gstm6, Gstt2, H2-Q1, Hdac11, Hexa, Hnmt, Hpgds,
Hr, Hsd17b8, Hsf2bp, Htatip2, Hycc1, Idh2, Idh3g, Igfbp7, Ikbkg, Iqsec1, Irgq, Itgax, Jun, Kctd2, Klf6, Kmt5a, Krt8, Lgals1, Lgals3, Limk1, Loxl2, Lrtm2, Ly6d, Maea, Mafg,
Map1lc3a, Map4k4, Mapt, Med22, Mfge8, Mgst3, Micu2, Mknk2, Mpdu1, Ms4a7, Psap, Mthfd1l, Myh10, Myh14, Myo1c, Myo1d, Nabp1, Nagk, Nampt, Nap1l1, Nfkb2, Nhlrc2, Nnt, Npb, Nr0b2,
Oat, Olig1, Osbpl3, Otud7b, Pebp1, Phospho1, Pitpnm1, Plekha1, Plin4, Pls1, Pmepa1, Pnpla2, Ppl, Ppp1ca, Prkca, Prune1, Pyroxd2, Rap1a, Rarres2, Rasip1, Rdh16, Relb, Rida, Robo1, Rock2,
Rtn4, S100a10, Sack1a, Sema3b, Serhl, Serpinb6a, Serpine1, Sh3pxd2b, Slc16a5, Slc20a1, Slc25a10, Slco1a4, Sorbs2, Sptan1, Sqor, Sqstm1, Src, Srd5a1, Srxn1, Steap3, STRA13, Sugct, Sulf2, Tbc1d31, Tcea3,
Tceal8, Tgfbr2, Thap12, Them6, Themis, Tkt, Tm4sf4, Tmem237, Tmem45b, Tnfaip3, Tnfrsf23, Tob1, Tprg1l, Tuba8, Tubb2a, Tusc3, Uap1l1, Ubd, Ugdh, Ugt1a9, Vat1, Vim, Wwtr1, Zfp704, Zyx

Down-regulated or lower (250):
Abcb10 Abcc9 Acy1 Adgrg3 Agtr1a AI182371 AI464131 Aire Amigo1 Ang Anpep Aph1b Apom Asb7 Asph Atp1b3 Atxn7l3b Avpr1a BC089597 Bco1 C1rl C6 C8a C8b Cables2
Cadm4 Card6 Ccdc163 Ccnf Cd163 Cd209b Cd302 Ceacam1 Cecr2 Ces1c Ces3b Ces4a Cfhr4 Cfi Chd3 Chic1 Cipc Colec10 Cpn2 Cpne2 Cpsf4l Crybg3 Ctif Cxcl12 Cyp2c50
Cyp2d37-ps Cyp2d40 Cyp2d41-ps Cyp39a1 Cyp7b1 D630045J12Rik Dclk3 Ddi2 Desi1 Dio1 Dlc1 Dmrta1 Dna2 E2f8 Ecm1 Enho Eno1b Enpp1 Enpp3 Epas1 Epb41l4b Erbb3 Etaa1 Extl1 F11
Fam234b Fbxo31 Fermt2 Fetub Ffar2 Fgf1 Fgl1 Fn1 Foxa3 Fras1 Ganab Gcnt4 Gfra1 Gltpd2 Gm10705 Gm14288 GM28046 Gm43442 Gna14 Grm8 Gstp1 Gulo H2-Q7 H2ac12 H6pd
Hao1 Hc Hgsnat Hhip Hs3st3b1 Hsd17b7 Hsd3b5 Ido2 Ifitm2 Ifitm3 Il15ra Inhbc Ints7 Ipmk Irf2 Irf5 Itih4 Itpr2 Kank1 Kazn Klf13 Klf7 Krtcap2 Kyat1 Lgr4
Lin7a Lmbr1l Lrat Lrig1 Masp1 Mb21d2 Med12l Met Metap1d Mfhas1 Mppe1 Mup-ps18 Mup10 Mup11 Mup12 Mup13 Mup14 Mup16 Mup17 Mup18 Mup19 Mup2 Mup21 Mup3 Mup7
Mup8 Mup9 Mustn1 Mycn Ndst2 Nfia Nfyb Nlrp12 Npr2 Nrp1 Nrp2 Ntf3 Nuak2 Nxpe2 Oaz1-ps Or2ag2b Pank1 Pcdhb22 Pdcd4 Pdzk1 Pecam1 Peg3 Phactr4 Phaf1 Plpp1
Ppp4r4 Prepl Prg4 Proz Prr16 Pter Ptprt Pxk Pzp2 Ralgapa2 Ramp1 Raph1 Rcl1 Rgs5 Ric3 Rnase4 Rnf144b RP23-316L10.2 Rpl17-ps5 Rps7-ps3 S1pr5 Saa3 Sall2 Scara3 Scnn1a
Sdr9c7 Serpina1a Serpina1c Serpina1d Serpina1e Serpina3k Serpine2 Setd1a Setd6 Slc10a1 Slc16a10 Slc19a2 Slc22a7 Mup1 Slc25a45 Slc38a3 Slc3a1 Slc60a2a Slc7a5 Slco1a1 Snx25 Sox6 Ssh2 St3gal6 Sult2a7
Susd4 Tapt1 Tcf7 Tcp11l2 Tent5c Timd2 Timm8a1 Tmem19 Tnfaip8l1 Tnk2 Tpo Tpst1 Trp53inp2 Tshz2 Tspan33 Tspyl5 Ubr2 Uggt1 Wdr55 Wipi1 Xbp1 Yipf3 Zfp275 Zfp949 Zkscan1
